Organism: Mus musculus
Source: Enrichr library RNAseq Automatic GEO Signatures Mouse
Set type: genes differentially expressed between conditions of a GEO RNA-seq study

Up-regulated or higher (250):
Nab2, Zfyve28, Aqp3, Retsat, Pramel53, Zfp352, Ank, Pramel54, Wdr45, P2rx7, Gm21037, Or1e1c, Fmr1nb, Tbx3, Pramel40, RP24-351P7.8, Dcbld1, Plcd3, Ripor1, Syce1, Usp11, Arg2, Sema5b, Gm5890, Cwc22rt7,
Gm12620, Tcstv5a, Gm8723, Cpn1, Gm14296, Pmaip1, Usp27x, Fthl17f, Alyreffm15, Osbpl10, Gm8226, A2m, Nol4l, Adgrb1, Ftsj1, Oas1a, Obox4-ps28, Hmga1b, Gaa, 8030474K03Rik, Mcf2, Tcstv1a, Pcsk1n, Eras, Rtkn,
Plekha6, Plaat3, Rab11fip5, Sord, Camk2b, Islr2, G430049J08Rik, Spp1, Epha2, Timm17b, Tmem92, Abhd4, Xaf1, Gabarapl2, Sirpa, Abcb5, Galnt6, Cwc22rt1, Ripk3, Alyreffm5, Mmp17, Gripap1, Gpkow, Rps2-ps10, Maged1,
Fam50a, Dhtkd1, Dio3, Eif1ad19, Zscan4c, Dpysl4, Usp26, Pramel43, Haus7, Kank4, Zscan4a, Ass1, Pqbp1, 2210409E12Rik, Tmem72, Myl4, Gm9113, Cwc22rt5, Pnma5, Pramel21, Abcb1a, Bcap31, Usp17la, Gm6189, Msantd5f6,
Slc6a8, Usp17lc, Nrg2, Porcn, Tie1, Slc35a2, AU022751, Was, Rapgef3, Syngr2, Pramel11, Jam2, Ptprj, GM11237, Slc25a20, Pgpep1, Lonrf3, Gm8701, Gm7336, Coro2b, Otud5, Ssr4, Chit1, Atp2a3, Praf2,
Gm12183, Rpl34-ps1, Col9a2, Atp6ap2, Guca1a, Gm7957, Gm4779, Zscan4f, Tcstv3, Shisa2, Scd3, GM21293, Pnma6e, Marveld1, Bola1, Hap1, Prrc1, Wdr13, Ckb, Slc38a5, Clcn5, Slc4a5, Zic3, Cwc22rt6, Pramel49,
Hmcn2, Gm6348, Cwc22rt2, Cd84, Tcstv1b, Slc13a5, Rusc2, Anxa8, Alyreffm16, Msantd5f7, Ebp, Igfbp4, Abcd1, Phlda1, Tbc1d25, BC080695, Dennd2b, Prickle3, Rps18-ps6, Ly75, Tfe3, Irak1, Suv39h1, Egr3, Msln,
Abcb1b, Idh3g, Rbm3, Gm9121, Stard8, Plp2, Eno1b, Usp17lb, Spry4, Spry2, Coil, Mfge8, Usp17le, Ccdc120, Itgb4, Cmtm7, Prr18, S100a4, Tuba3a, Gm21036, Tmem132c, Gm7104, Acsf2, Gm13394, Gm13043,
Eng, Obox6, Gpat2, Fhod3, Alyreffm17, Hdac6, Pramel36, Pramel52-ps, Dnah10, Mep1b, Zscan4b, AF067061, Pramel24, Dnajb13, Aldh1l1, Ahcyl, Gm13040, Aqp9, Stk35, Egr1, Tcstv2b, Lats2, Gm4366, Zfp57, Fthl17b,
Zscan4e, Naa10, Laptm5, Gm15459, Sfrp1, Alyreffm2, Cwc22rt4, Eif1ad7, Gm15280, Zscan4d, Calcoco2, Des, Mecp2, Pck2, Klk10, Aqp1, Fthl17c, Adgre5, Ccdc22, Vax2, AC140365.1, Renbp, Fam90a1a, P4ha2, Spopfm1

Down-regulated or lower (250):
Lck, Tpm3-rs7, Elmo1, Ap1m2, Apela, Lin28b, CAAA01147332.1, Dppa3, Crispld2, Tmem123, Prss8, Thbs1, Riox2, Tfap4, Tagln, Ccne1, Zyx, Selenop, Dsp, Sgk1, Pianp, Dtx4, Etv6, Kctd15, Prss23,
Fhl1, Krt8, Myl9, Foxi3, Dctd, Lratd2, Tfap2c, F11r, Cd276, Wnt3a, Cdh1, Grem2, Rbm47, Tpm4, Pcbp4, Cecr2, Baz1a, Prag1, Plac8, Peg3, Oard1, Mest, Maco1, Nrarp, Tomm40l,
Rtn4ip1, Socs3, Ezr, Elavl2, Usp29, Rlim, Pak1, Adgrl2, Patj, Sfn, Sulf1, Septin11, Seh1l, Epha1, Kcnk1, Slc27a2, Pclaf, Cacng7, Acsl5, Dock1, Rps6ka6, Kirrel2, Emb, Mex3a, Adam19,
Ivns1abp, Soat1, Itga1, Cdcp1, Azin1, Prtg, Mbtd1, Suclg2, Slc40a1, Pkdcc, Ddx3y, Bend3, Pcdh1, AI661453, Bcl2l11, Peg10, Nefl, Trim2, Limk2, Ina, Sox12, Crybg3, Slc1a3, Pkp2, Sfmbt2,
Arrdc3, Krt18, Sox11, Tdrd12, Usp28, Wnt8a, Fam169a, Lgals9, Gbp2, Sema3e, Ssbp3, B4galt1, Prkch, Myb, Sema6a, Tnc, Prom1, Adk, Cdk17, Lpp, Gna14, Slc38a1, Cdk6, Enpp3, Phf13,
Col12a1, Wnt7b, Postn, Cldn6, Rassf3, Rragd, Naprt, Dnmt3b, Hip1, Lrrc32, AC152063.15, Oga, Cmah, Sp5, Eif2s3y, Pik3ip1, Gm10240, Acsl4, Morf4l2, Arhgef1, Mapk13, Utrn, Ca4, Cldn4, Gja1,
Cnn2, Nrk, Loxl2, Nectin2, Plekha1, Slc5a5, Nphs1, Pdk1, Hmgxb4, Cdc50b, Kcnh8, Tdrd5, Itga3, Grhl2, Ptpn3, Bzw2, Cdca7, Rai14, Cgn, Cxcl12, Hsd17b14, Trp53bp1, Flt1, Slc35f2, Brpf3,
Bok, Gli3, Prdm1, Ankrd44, Cldn7, Mycn, Nr6a1, Zfp608, Cldn3, Lemd1, Rab25, Grb7, Wdr86, Crmp1, Shf, Igsf9, Tpm3, Grhl1, Prdx6, Fblim1, Syt11, Wnt5a, Eddm13, B3gnt7, Septin9,
Lox, Fzd2, Lef1, Thbs2, Ctnnal1, Pde2a, Epcam, Acta2, Actg2, Trim67, Atp10a, Slc43a1, Cemip2, Krt42, Bace1, Rhox5, Rasgrp2, Shmt1, Cln6, Cdca7l, Bspry, Fermt1, Rbp1, Rffl, Col7a1,
Acta1, Ptch1, Rpsa-ps10, Lad1, Fndc3c1, Hmgn5, Klf7, Dtd1, Cdyl, Esrp1, Fgfr2, Dmrt1, Nav2, Hmces, Ca2, Glipr2, Txnip, Cnn1, Tpm1, Ptprn, Gm13370, Dapp1, Frem2, Gpx2, Adamts1

Gene list: Microrna Mir-34A Expands Potential GSE69484 1
Study: GSE69484
